# BRD-K14842933

Organism: Homo sapiens
Source: Harmonizome dataset LINCS L1000 CMAP Chemical Perturbation Consensus Signatures
Set type: small molecule perturbation
Association: gene-small molecule associations by differential expression of gene following small molecule perturbation
Measurement: gene expression by L1000 assay

Increased expression (40):
NR1H3 PCDH11X TOPBP1 DAAM2 TFEC ADH5 CYP27B1 PTGER2 WNT5A SEC31B NLGN4X DLG4 GALNT7 GPD2 METRN NKG7 LPAL2 MAP4K4 ADAMDEC1 CDK8 XIAP UPF3B GK3 RAP1GAP2 SLC6A16
ELOVL6 MKNK1 ADRA1D HOXB13 DNM1L APOL6 FLT3LG USP2 SLC25A30 ABCE1 SLC25A36 SNX11 PLEK PLA2G7 MSTN

Decreased expression (47):
- ENOSF1 (enolase superfamily member 1)
- NGRN (neugrin, neurite outgrowth associated)
- MTNR1A (melatonin receptor 1A)
- RAB25 (RAB25, member RAS oncogene family)
- KRT1 (keratin 1)
- PSMD4 (proteasome 26S subunit ubiquitin receptor, non-ATPase 4)
- TRIM32 (tripartite motif containing 32)
- PKIA (cAMP-dependent protein kinase inhibitor alpha)
- DSG1 (desmoglein 1)
- IDH2 (isocitrate dehydrogenase (NADP(+)) 2)
- NUSAP1 (nucleolar and spindle associated protein 1)
- PRC1 (protein regulator of cytokinesis 1)
- GUCA1B (guanylate cyclase activator 1B)
- CPNE1 (copine 1)
- PCDH9 (protocadherin 9)
- CIB2 (calcium and integrin binding family member 2)
- PLCB3 (phospholipase C beta 3)
- TCL6 (T cell leukemia/lymphoma 6)
- VPS33B (VPS33B late endosome and lysosome associated)
- STAU1 (staufen double-stranded RNA binding protein 1)
- RPS5 (ribosomal protein S5)
- ZDHHC17 (zDHHC palmitoyltransferase 17)
- FAM174B (family with sequence similarity 174 member B)
- NELFE (negative elongation factor complex member E)
- TPPP3 (tubulin polymerization promoting protein family member 3)
- CDC42 (cell division cycle 42)
- PCDHB3 (protocadherin beta 3)
- RPS24 (ribosomal protein S24)
- MAPK13 (mitogen-activated protein kinase 13)
- KCNA2 (potassium voltage-gated channel subfamily A member 2)
- RUBCNL (rubicon like autophagy enhancer)
- ARAP2 (ArfGAP with RhoGAP domain, ankyrin repeat and PH domain 2)
- ELP1 (elongator acetyltransferase complex subunit 1)
- CHI3L2 (chitinase 3 like 2)
- SPATA31F2P (SPATA31 subfamily F member 2, pseudogene)
- NAMPT (nicotinamide phosphoribosyltransferase)
- SNHG32 (small nucleolar RNA host gene 32)
- CCDC40 (coiled-coil domain 40 molecular ruler complex subunit)
- IL22RA1 (interleukin 22 receptor subunit alpha 1)
- LMO3 (LIM domain only 3)
- DEFA6 (defensin alpha 6)
- NR2F6 (nuclear receptor subfamily 2 group F member 6)
- INHBB (inhibin subunit beta B)
- IL13 (interleukin 13)
- NOD2 (nucleotide binding oligomerization domain containing 2)
- HAPLN2 (hyaluronan and proteoglycan link protein 2)
- ALOX5 (arachidonate 5-lipoxygenase)
